Organism: Homo sapiens
Source: Harmonizome dataset LINCS L1000 CMAP Chemical Perturbation Consensus Signatures
Set type: small molecule perturbation
Association: gene-small molecule associations by differential expression of gene following small molecule perturbation
Measurement: gene expression by L1000 assay

Increased expression (1):
GFOD1

Set: lead-acetate
